A549 DANUSERTIB 1ΜM 24H
Homo sapiens, Enrichr library Sciplex Drug Perturbation Signatures 2025

Set type: genes differentially expressed after treatment with a drug or compound
Resource: https://jaspar.elixir.no/

Up-regulated or higher (499):
WWC1, NME1, JARID2, RAI14, POMGNT1, ERC2, LATS2, FLNA, TMED5, AKR1C2, ACOT9, SULF2, THOC5, COPA, UBE2H, SYT13, CDC50A, TRIML2, TAX1BP1, PDGFD, CCND3, RAB3GAP1, ATOSA, PTPRM, TEX9,
GPR39, KRT19, GCC2, LRRC23, S100A4, PROCR, EPDR1, SLC7A11, NSD1, SLC35D2, ANXA2, SIPA1L3, MAML3, LPCAT3, GPR135, ESYT2, MAN1A2, PPP3CA, SYTL2, WASF2, ACYP2, CRLS1, PLK2, RBMS1, CPEB2,
UBAP1, DNASE1, RFX3, MIA3, CORO1C, GNG12, PDXK, ATRX, ANKRD28, PCBD1, TMEM94, TANC1, GIPC1, KDM3B, EPHB4, CD63, NRG1, ANK3, PROC, CA12, CYP2S1, TNS3, ACER2, DDX27, IGFBP4,
S100A10, KANK1, TET1, LMNB2, VCPIP1, POLH, UBL4A, NRCAM, WWP1, ZNF609, CADM1, RBM47, PAPPA, ANXA4, EREG, RBFOX2, HMGXB3, RORA, SOCS6, GRAMD1B, B4GALT1, GNAQ, CRIM1, TXN2, CDC42BPB,
TSKU, PSME4, BCKDHB, HEATR5A, TMBIM1, EPB41L1, RUSC2, SLIT3, ERN1, FAM107B, POFUT3, PHF8, PON2, GULP1, BRWD3, DST, S1PR3, SLC2A1, BORCS5, TOB1, MBD5, CTSS, KIAA0319, SETD2, BSG,
ATE1, TGFB2, PRKAR2A, CAPN2, RNF13, CLOCK, LPP, DDB2, NECTIN3, COL5A2, CCDC91, POLDIP3, PLCD3, CLTC, STARD3, CNNM1, FCHO2, TRIP12, NFIA, ZC3H7A, MIA2, STK38, GPC6, ADD1, MAP2K2,
IGF1R, PCNX1, MAP3K14, ARSD, SOX9, CD151, DIP2B, CD24, NLK, CHD9, ZBTB20, CDPF1, AHNAK2, CTSD, ARHGEF12, HMGCL, FLOT1, TMCC1, ETFA, TPD52L1, ITGB5, TXNRD1, HERC4, ZMYM2, EIF4G3,
ORAI2, MAP7, SIL1, UTY, TGFBI, MCPH1, DIAPH2, STX7, SGCD, ADGRG6, ARL15, HMGCS1, PRDX1, TNFRSF10B, SARAF, PTMS, DSCAM, ALDH3A1, AKR1B1, ANXA1, ABTB3, STAT3, SYNPO, GCLM, MDM2,
EFR3A, EPHX1, DSTN, RBM19, NFAT5, TM7SF3, DCLK2, CAMK1D, JUP, ASTN2, RPS19, CDYL, PRAG1, PHF3, APP, CEACAM1, CAPZB, PPP2R5E, ZFP14, ITM2C, KMT2E, KRT8, TTC7A, EIPR1, SDCCAG8,
LURAP1L, LRP10, TYW5, GRN, ASPH, UGDH, TBC1D22B, TMC7, LDHB, FOXN3, SAMD5, RPL35, FRYL, EMC10, PDGFRL, KRT7, TLE1, AFF1, EHD1, CAMK2D, LSM12, GPRC5A, HADHA, RAB1A, FDXR,
GCNT2, TBC1D8, HIF1A, SPPL2A, MLLT3, TGFBR2, BPTF, HSPA5, NACC2, THSD4, SETD5, FLNB, TKT, GALNT10, RAB10, NDUFAF6, AHNAK, TRAM1, SLC7A5, EFNA5, PLS3, CLU, SLC12A6, DOCK7, PPIB,
MLEC, CEP95, LAMA5, TTYH3, KRT10, SFMBT2, TRAPPC9, ATP1B1, TSPAN15, EMC4, ACSL3, NPAS2, SHOC2, NAA38, YWHAB, OSTM1, SCN9A, SERPINE1, HSDL2, TENM3, CUEDC1, KDM4A, TM9SF3, IP6K2, ADCY9,
TBC1D5, KRTAP11-1, WWC3, ZFYVE1, EPS8L2, PKM, MAP1B, TMEM165, FAM168A, CHMP2A, SBF2, CHKA, MBNL1, WNT7B, CPEB4, TNFAIP2, HSD17B14, TAPBP, NUAK2, TPCN1, RNF19A, ETNK1, MFGE8, SPAG9, ROCK2,
SMAD3, IGFBP2, TMEM164, CNPY3, CES2, ARHGAP9, RNF10, RBMS2, CMTM8, NRG2, COL4A5, LHFPL2, SCARB2, NBEAL1, SQSTM1, SMIM29, CEP126, TIGAR, RPS15, ZNF786, CLPTM1, TCP11L1, SEMA3C, KRT18, ABCC4,
SUPT6H, REEP5, ITM2B, LITAF, PCDHB16, MAST4, POLR2L, FBXO22, NRG4, RHOBTB1, TMBIM6, BCL2L1, MYO6, RHOQ, FRMD5, EPS8, S100A11, KDM5A, LMBR1, ARHGAP24, FRK, MGST1, NUCB1, DBI, CREBBP,
PPM1H, APTX, CYB5B, DUSP16, AKR1C1, MAP3K8, MSI2, OPN3, PALLD, EHMT1, FHIT, XPR1, TNFAIP8, KATNBL1, EPB41L4A, ATG9A, GPC1, NFXL1, NIBAN2, TMEM135, CSTPP1, CEACAM6, TM4SF20, FOXN2, DRG2,
CSTF3, GNPTAB, FBXL5, ERGIC1, PTPN4, ASCC3, GLS2, PRSS23, ABCC1, AKR1C3, CELSR1, PHF14, IL1R1, GALNT1, PIKFYVE, RSU1, BAIAP2L1, ANKFY1, SERINC3, MCU, AGR2, KYNU, MMP7, LYST, ACTN4,
NFATC3, ZSWIM6, IMMP2L, R3HDM2, RNF43, WDR45, BMP6, DERL2, DENND5A, BAZ1A, MYL12A, IRF2, SLC35E3, HSPA4L, ABTB2, SGMS1, MALT1, VPS13C, GLG1, BAX, GAPVD1, DENND4C, SMIM14, MKLN1, ZP3,
IL18, AKR1B10, MECP2, PACS1, NARS1, MARK2, OST4, RHEB, EHD2, SIDT1, MEGF9, REV3L, SFTPA2, ATP6V1H, BCAS3, PLP2, JAK1, ATXN10, TAF3, FGD4, NBAS, SANBR, CEMIP2, PPM1D, FBXL20,
LRMDA, CHORDC1, HMOX1, NOTCH3, LAMC1, ARHGAP18, MAPKAP1, PTBP3, AHSA1, SYT1, CLIP1, BCAP31, PLD5, BMPR2, SRGAP1, TBCK, TBC1D4, NDUFB9, DROSHA, MYOF, NFIB, DOCK5, LAMB1, ALDH1A1

Down-regulated or lower (500):
ANP32A CSNK2A2 HNRNPU ENOSF1 H4C3 CLASRP PLEKHA5 PSD3 IGF2BP3 CYP24A1 RBM39 PIR PTPN2 ACOD1 THOC2 NLN XYLB CUX1 PTGES3 SET RPL7L1 USP48 PIK3C2A KAT6A RPL28
PARD3 THRB TOP6BL PLEKHA6 MAP3K11 ARHGAP26 BICD1 RAB33B FANCD2 DDX52 NR1D2 RNF213 TCF25 AARS1 DNAJC7 OSGIN2 ENO1 SUGP2 TMTC2 TMSB10 FAF1 UNK NMT1 H3-3B LARP1
SSR2 PLAA PHF20 EZH2 NSRP1 CERS6 XRCC5 PCYOX1 FANCI WDR12 BRCA1 AOPEP TPR UPF3B AHI1 CLASP2 ABI2 MKI67 FNBP4 RPL37 CENPP AFG2A RFWD3 MRPS27 AKAP1
PPFIA1 REPS1 CEP350 LARGE1 KIF14 CKAP5 KPNB1 ZNF652 TAOK1 HIBADH EZR CEP290 HSP90B1 ROBO1 MGA RPS14 SMAD2 DSG2 PTPRG MAP3K20 IQGAP1 NR6A1 RPS5 PTK2 SMC4
WDFY2 NSMCE2 ERBB3 NOP58 KANSL1 UBE2G1 DBF4 YWHAE RPL4 FNDC3A HUWE1 ACTG1 CALM2 GCN1 PM20D1 POLA1 NHSL1 ZNF780B ASPM ASAP1 TMEM51 MUC5AC P3H4 GMDS CKAP4
CYP20A1 HELLS EMP2 SPATS2 ATP1B3 MIS18BP1 ECT2 TANC2 NF1 IARS1 KIF2C SNAP25 H2AZ2 VPS53 CEP192 SKA2 RBM6 RHPN2 PRKCSH CP WDPCP PRKCA IL6ST CD46 CENPF
USP9X PDXDC1 URI1 RAB6A KIF1B MPG RABGAP1L TAF15 PMEPA1 CCT6A HNRNPC ALDH7A1 UCHL1 DNM2 STRN AGO2 ZCCHC7 GEN1 TBL1X WDR35 CBX5 CSGALNACT1 AKT3 POLG2 NEMF
CPSF6 PRIM2 ST6GAL2 RNPS1 PDE3A BUD23 UBAP2 MYO1D HIP1 ATAD2 FTO LETMD1 FAM222B MYO19 PDIA6 TRPC4AP CCDC57 NUCKS1 ALG8 HACD2 CENPE PLEKHA1 SLC12A2 PCDH9 RPL23
RPL30 CPLX2 METTL16 DTL VIM ANKRD44 EXOC6 PCSK5 WDR11 NDUFAF2 TCF12 GPATCH8 MZT2A ATAD5 PVR TTC28 RBFOX3 PCM1 RRP12 GDI2 VKORC1L1 MCM4 CPT1A TLN1 PDE4D
WWTR1 SAMD8 SRRM1 RAB2A TOP3A FTL SLC25A12 EXT1 KIF20B DHDDS FGA PLCE1 SSR1 HSPD1 KRT81 TESC PAFAH1B1 UBE2Z UBA2 BZW2 NFATC2IP PDS5A DDX46 DENND5B USP34
LDLR CST1 ELMO1 ADAM17 TAF1 SPIDR FAM177A1 AKAP12 PLCH1 TUBB4B RAB3GAP2 SMARCC1 UBQLN1 VCP FOXP1 TANGO6 LRRK1 TMEM245 SPRED2 KNTC1 RPL18 R3HDM1 WDHD1 EIF3A KDM2A
PTPN12 CCDC138 DNMT1 CALU HECTD1 SCAF11 RACK1 ITCH LRP5 PHF21A ANAPC5 NPLOC4 MYO1E POLR1A FBXO17 GNPDA1 CBR4 ABCC3 COA1 WDR62 SMC1A HNRNPD CMSS1 ATXN1 RAI1
DHX33 SLC39A14 LRP6 TET3 POTEF EPN2 PELP1 DENND1A MSH2 FANCA ABHD2 MPP3 RCOR1 ASH1L RPSA CNTNAP3B PPP1R12A TBK1 RBL1 LLGL2 INTS10 DNAAF9 ZFX NAP1L4 NEB
PLEKHH2 SLX4IP PRTG RIC8B AKIRIN1 RPS13 RTTN HSP90AB1 TGOLN2 RPL11 NOP56 XRN2 SEC24B CHFR YLPM1 RPS8 SPTLC2 SETBP1 FN1 GSR FGB BBX JADE1 ZKSCAN1 TUBB
NECTIN2 EML4 NCOR1 UBE2B SNX6 SMARCC2 MEF2A GAPDH L2HGDH PDE10A DOCK1 TRIM33 IPO7 SMURF2 DIAPH3 SERPINA2 THSD7A DCBLD2 RPRD1A CASP8AP2 HACD3 IPO9 TCF20 GABPB1 RICTOR
PARPBP UACA EIF2B3 SHANK2 KIF18B CDC27 CALR ANLN SLC39A11 NCAPG2 DNM1 ALKBH5 PHGDH RPAP2 UGGT1 SEPTIN6 TPT1 PKN1 CEP128 SERBP1 TOP2A MCM10 RPL15 HSP90AA1 HJURP
GLIS3 PKP4 FLVCR1 YY1 PDLIM5 GATAD2A RBMX CRK PDE8A ARID1B SNW1 NSD2 BIRC6 CCT4 RPRD2 YAF2 ZNRF3 OLA1 NIN WWOX SCAPER CDK5RAP2 PDE7B CACNA1D TUBA1B
ANKRD27 ANP32B RAP1B NIPA1 PRR11 GANAB CEP112 FRMD3 TPX2 MCM8 RPLP2 EEF2 XPO1 TUBGCP5 KIF21A RTN4 DNAJC1 CRLF3 LGR4 ARHGAP11B PPP1R9A MUC5B PABPC1 RRBP1 KPNA4
PITPNA GABRB3 ZRANB3 YWHAQ BMPR1B PUS7 FBXO11 MAVS TOMM20 NQO1 PLEKHA7 RPL12 PHIP UBAC2 ARMH3 NCOA2 NCAPD2 SLF1 CPSF3 CAPNS1 SMURF1 PHKB FOSL1 JMJD1C SREBF1
BLTP3B MORF4L1 ADD3 CDC25C ANKRD17 UBR1 PTGES2 PSMB7 DKK1 BRIP1 GLE1 GPCPD1 USP15 ETV6 UNC13A STX8 MTUS1 NAP1L1 SECISBP2 DBF4B PRKDC RC3H2 PMM2 KIF13A JPT1
